Organism: Homo sapiens
Source: Harmonizome dataset NIBR DRUG-seq U2OS MoA Box Gene Expression Profiles
Set type: drug perturbation
Association: gene-drug perturbation associations by differential expression of gene following drug perturbation
Measurement: gene expression by RNA-seq

Increased expression (3):
PMEPA1, LGALS3BP, CDC20

Decreased expression (1):
- SELENOF (selenoprotein F)

Gene list: AF-23-HJ84_10uM
Dose=10uM, 2-(1-(4-Amino-3,5-diethoxybenzyl)piperidin-4-ylamino)benzo[d]oxazole-5-sulfonamide, Somatostatin SRIF1B (sst5) Antagonists targeting SSTR5 (Novartis, 11848679)
Link: https://pubchem.ncbi.nlm.nih.gov/compound/11848679
